Organism: Homo sapiens
Source: Enrichr library LINCS L1000 CRISPR KO Consensus Sigs
Set type: genes differentially expressed after knockdown, knockout, mutation or overexpression of the named gene
Resource: https://maayanlab.cloud/sigcom-lincs/#/Download

Up-regulated or higher (242):
SCGB2A2, LYST, BIRC3, MAFB, PDZK1IP1, INPP4B, ASNS, PMEPA1, TIAL1, SCUBE2, TRIP12, CXCL2, ABCG1, DEFB1, PRRC2C, PHLDA3, AFF1, NFKBIA, HSPB1, TIPARP, FXR1, SGK1, SERPINE1, FHL2, MVP,
COG7, WASL, MYL1, COL16A1, CXCL8, ARHGAP29, STK26, CCL20, FXYD3, KDM6A, TNFRSF10B, TFPI2, TMEM45A, LMNA, IGF2BP2, GULP1, ABCA12, SERPINA5, PARP12, GOLGA8A, AKR1B1, UBFD1, TTN, FIS1, TCIM,
KRT23, WAPL, GCNT3, ISG15, AMIGO2, FN1, BST2, TENT5A, SERPINB2, SEMA3B, TSPAN1, MGLL, HSPH1, SQSTM1, LIF, PLEKHA5, CAPN2, TNNC2, PLK2, FOSL2, TNFAIP2, ITGAV, ARPC5L, MAP4K4, EGR1,
BCL3, FLRT3, CDV3, MYC, SFRP1, IL6, SERPINH1, P4HA2, RNF10, SLC30A1, AMOTL2, SAT1, AKAP12, CD55, ELF4, SETD5, CCNG2, IGF2BP3, ASAP2, KLHL41, SLC2A6, MBNL2, TSPAN8, SLC2A10, IGF2R,
NPIPB3, MYOF, THBS4, DNAJC2, CTSG, IFI27, HOMER1, MEIS1, NUDT9, DNAJB1, GPX1, S100A2, ARHGEF2, CTSA, STC1, AHNAK, IFI6, PEG10, TPP2, ATP6V1G1, PIEZO2, DUSP7, PELI1, THBS1, PLAAT3,
SLC20A1, CTSV, VAT1, LAMB3, TUBA4A, BAG3, NCALD, PNN, CEBPB, ACTA1, AREG, ANXA1, SIK1, CCNL1, AHNAK2, HSPA6, HSPB8, IER5, S100P, TNNT1, PAN2, CLTB, JMJD1C, USP3, DKK1,
MYO6, DST, DNAJA1, SLC3A2, TUFT1, UPP1, SCGB1D2, KRT14, LGALS3BP, G0S2, PMAIP1, ZYX, TSC22D2, MYO1B, MITF, CKM, SNAI2, S100A11, STXBP2, TNFSF10, IFIT1, TMBIM1, NPY1R, CRYAB, GPRC5A,
CXCL5, ITPRID2, KRT17, AMDHD2, CDKN1A, RNF167, IL32, RRAGD, IGF1R, ATP2B1, IL1RN, PODXL, OGA, HSPA1A, LAMC2, PALMD, MAST4, PFKP, SLC6A14, RHOD, AKAP9, MEF2C, TNNC1, NOTCH2NLA, STX16,
NR4A2, DOCK9, WDR26, RAB9A, RIPK2, SPINK1, SMAD3, TNNI1, GADD45A, CFB, NPIPA1, NPC1, PTGS2, PILRB, CHAC1, DUSP5, ADAM8, RELB, JMJD6, STC2, ASS1, FRMD4B, LYPD1, CAPN3, DNAJB2,
LAMA3, ECM1, RBMS1, SPATS2L, DAPK1, RPS27L, PPP1R15A, TPM1, MAFG, ADAMTS1, TNIP1, TM4SF1, SCGB2A1, HMOX1, SLPI, ITPR3, DDIT3

Down-regulated or lower (247):
A2M, ABHD10, ACAT2, ACP6, ACSL5, ADAMDEC1, AGA, AGT, AKR7A2, ALCAM, ALDH3A2, ALDOC, AMD1, ANOS1, APIP, ARB2A, ARG2, ARHGDIB, ASCL1, ASH2L, ATP8A1, AURKB, B4GAT1, BCL11A, BIRC5,
BMP4, C1QB, CA9, CAAP1, CAND1, CCDC86, CCNA2, CCNB2, CCNF, CCR5, CD2, CD302, CD320, CD38, CD40, CD52, CENPX, CETN2, CHI3L1, CIAO3, CKB, CLCA1, CLU, CNN3, COL1A2,
COL8A1, COMMD8, COPS7A, CPA3, CPE, CPQ, CXADR, CXCL14, CXCL9, DCAF10, DCK, DCXR, DDHD2, DEFA5, DEFA6, DHCR24, DHCR7, DHRS3, DIRAS3, DLGAP5, DLK1, DNASE1L3, DPYD, DPYSL3, DSCC1,
DUT, EIF1AY, ELOVL6, ENTPD1, EPB41L4B, EPHB2, EPHX2, ERLIN2, ESD, EXTL2, FABP6, FABP7, FADS2, FAR2, FASN, FCER1A, FCGBP, FGFR3, FOXM1, FTO, GAL, GCA, GPD1L, GPM6A, GPSM2,
GTPBP8, HADH, HCLS1, HERPUD1, HLA-DPB1, HLF, HMGB3, HMMR, HNMT, HOPX, HS2ST1, HYOU1, IFT52, IFT74, IGFBP5, IL7, INSIG1, ITGAE, ITGB3BP, JPT2, KCNJ2, KCNK3, KDM5D, KIF11, KIF15,
KIF18B, KIF1B, KIF20A, KIF4A, L1TD1, LBR, LCK, LEPR, LMNB1, LMO3, LPAR6, LTBP1, LTF, LXN, LYZ, MAD2L1, MAGEA3, MAP3K5, MAP7, MARCKSL1, MDFIC, MMP12, MMP9, MSH2, MSMO1,
NCAPD2, NDC80, NEBL, NEK2, NELL2, NES, NMU, NOX1, NR2F1, NT5DC2, NTS, NUCKS1, NUDT21, NUP37, NUSAP1, OGFOD3, OIP5, OLFM4, PAFAH1B3, PCCA, PCP4, PCSK1, PDE8B, PHB2, PITPNC1,
PKIG, PLPBP, PLPP3, PLSCR4, POLE2, POU2AF1, PRKACB, PRKD3, PSMB3, PSMC3, PSRC1, PTPRN2, PTPRZ1, PXMP2, RAD51AP1, RARRES2, RBM3, RBM8A, RNASE6, RNF43, RPA2, RPRD1A, RPS4Y1, RTN1, RUBCNL,
RXYLT1, SAMSN1, SAXO6, SCG2, SDC2, SDHAF3, SELENBP1, SELENOF, SELENOP, SERPINF1, SERPING1, SHOX2, SLC35A5, SLC37A4, SLC6A8, SMAD1, SORL1, SPA17, SPARC, SPARCL1, SPC25, SPINK4, SPON1, SRBD1, SRD5A1,
STAP1, STON1, SUB1, THYN1, TMA16, TMEM106C, TMEM158, TMEM38B, TMT1A, TMX1, TRAPPC4, TRMT5, TSPAN6, UBE2N, UNG, VSNL1, WASHC4, WWOX, XYLT1, YEATS4, ZDHHC4, ZNF274

Set: CNTN1
